Gene set: SKIC2
Species: Homo sapiens
Database: Harmonizome dataset LINCS L1000 CMAP CRISPR Knockout Consensus Signatures
Description: SKI2 subunit of superkiller complex (NCBI Entrez Gene Database, 6499)
Link: https://ncbi.nlm.nih.gov/gene/6499
Set type: gene perturbation
Association: gene-gene associations by differential expression of gene A following perturbation of gene B
Measurement: gene expression by L1000 assay

Increased expression (248):
POLG2, USP7, RPS4Y1, MS4A4A, PCP4, ADAMDEC1, CXCL9, GIMAP6, RNASE1, CCNA2, SNX11, TOX3, MMP12, FGL2, C1QA, SYNGR3, GNAO1, CXCL10, HS2ST1, UGT2B17, CLU, MAP7, DCLK1, GLUL, C1QB,
SLC37A4, HMGB3, KDM5D, DPYD, EIF1AY, CSRP3, NMU, ENO2, JCHAIN, CD163, TSPAN7, CD8A, NUSAP1, RNASE6, LAPTM4B, SNX10, PLD3, AMH, PITPNC1, HNMT, MS4A6A, PTK2, APOBEC3B, TMEM14A, TMEM14B,
KYNU, DLGAP5, CPA3, RPS5, CD2, SPINT2, CD40, MCOLN1, CD200, CMAHP, SPON1, MYB, GARS1, CD99, DCXR, GGH, RAPSN, NUCKS1, SERPINF1, EPAS1, IDO1, TBL1X, CD84, ALDH3A2, INSIG1,
CXCL13, ATP8A1, CHKB, PMP22, HSD11B1, HMGN5, CD52, PSIP1, DDHD2, CPE, CDK1, HLTF, CST3, CBX1, LCK, MCTP1, RBM3, CLEC7A, ENO1, SDC2, VSIG4, RPA3, COL4A6, BAD, MARCHF1,
PHACTR2, AGR2, LSM2, GSTA4, FCGR2A, FUCA1, CDC20, F13A1, PSRC1, COG2, DUT, DHCR7, GCA, C1RL, SGMS1, SPTSSA, CCDC47, CD9, AURKB, SAMSN1, CP, SRP9, CCL13, PRDX4, BASP1,
ANXA6, GANAB, GET1, IGFBP2, GIMAP4, TPSAB1, SLC27A2, MYO5C, LBR, HPRT1, MRTFB, FKBP1B, SRSF1, TUBD1, TMEM158, ASH2L, SUB1, LDLRAD4, VOPP1, CD86, HP, IL18, CLEC10A, CAPZB, DCK,
ALDH1A1, SREBF1, MARCKS, KDELR2, PBX1, MICAL2, SERPINI1, PCK2, ZSCAN31, CCNB1, CIT, MAD2L1, FCGR2B, MYCL, FZD5, MAN1C1, CLCA1, NSL1, SQLE, RAD23B, EPHX2, TRMT5, CCNB2, FAM3C, IL2RB,
SCD, MRPL12, DHFR, ENPP2, DSE, CCR5, THAP12, ID1, ITGAE, ANOS1, CTSH, CLEC4A, GCHFR, SLC27A5, SLC38A6, NAGA, PAK1, CD302, AURKA, RXRA, RMI1, SLC47A1, HMGB2, SERPINB9, ITGB3BP,
IGSF6, HMGB1, INPP5A, C2, TNFRSF17, SSBP2, VBP1, ALDH2, STAB1, POLE2, ELP5, CAAP1, NIPSNAP2, SEC23A, H2AX, SNX7, TCFL5, KIF1B, CD14, CLIC2, BIRC5, RNF43, EFNB2, PRKAR2B, KCNN4,
CASC3, KIF14, GSTT1, CCR7, KIF20A, CEACAM5, TMEM168, ALDH1A2, CBR4, EPHB2, NPL, GPR65, KIF11, PPP3CB, HACD1, TMX1, PRMT1, ABCG1, ARB2A, HMMR, MTMR4, GIMAP5, GOLPH3L

Decreased expression (250):
CXCL8, MX1, CRYAB, TFPI2, IFIT1, HSPA1A, IFI27, TCN1, SLPI, TACSTD2, IFI6, XIC, ATF3, MMP7, SLC1A1, HSPB8, DDX21, PFKFB3, HMOX1, IFIT3, KCNJ16, ISG15, SGK1, KLK10, ANXA1,
RND3, MYBPC1, CDKN1A, CXCL14, EEF1A2, GOLGA8A, LGALS3BP, PDZK1IP1, SERPINB2, FLRT3, IFI44, PLAAT3, HOMER1, BTG2, MVP, EIF6, GADD45A, KRT23, G0S2, BHLHE41, KLF6, TNNC1, H2AC6, EGR1, SLC4A4,
MGLL, THBS4, RNF128, IGF1R, VTCN1, HOXC6, GDF15, ARHGEF12, TRIM22, RPS27L, CCL20, FOSL2, PPP1R15A, TRIM29, OPHN1, SCGB1D2, SP110, MX2, GPNMB, GAS1, MT1X, TNFRSF10B, SFRP1, SCGB2A2, TNFAIP6,
STK10, S100A11, RGS4, IFI44L, GULP1, IRF7, FXR1, RBM34, LY6E, DAXX, IGF2BP2, RBMS1, LCN2, XAF1, IER5, SPINK1, STAT1, NOLC1, SCGB2A1, FGF1, ZDHHC6, CNTN1, TTC39A, MCM2, PROS1,
HERC6, PROM1, DKK1, SERPINA5, HSPH1, GPRC5A, CDV3, OAS2, RRAD, AMDHD2, PMAIP1, IFIT2, CRISP3, SSPN, RSAD2, HERC5, KRT7, CRABP2, MYL2, FMO2, TIPARP, DPP4, AMOTL2, WNT5A, IFI16,
TNNI2, SAMD9, TTN, AZGP1, ADGRL2, JAK1, SCD5, PPP1R1A, KLHL41, MT1H, PRRG1, DTX4, PLK2, CRABP1, PARP12, BICC1, CLTB, OAS1, FHL2, SEMA5A, RHBDF1, LAMP5, SMAGP, MAP1LC3B, NT5E,
GSTK1, MATN2, SPON2, PABPC4, FNDC3B, EIF3G, MET, SERPINA1, ZYX, CASP2, MYL1, GLOD4, H2BC5, HNRNPA1, SMPX, MT1E, LYN, BIN1, DDIT3, KRT14, HTRA1, CCN2, TNNI1, OASL, UBE2L6,
JMJD6, MEG3, DEFB1, TIMM17B, PF4, MT1HL1, IL6, OAS3, GABARAPL1, PDLIM5, TSPAN8, RTCA, AEN, BTG1, TP53BP2, TPM2, LAMB1, GPX7, TAX1BP1, ISG20, MYBPC2, IL1RN, SPRR3, AREG, ADAMTS5,
PDE4DIP, MYL11, IPO13, DUSP5, CSRP2, PELI1, SAT1, CKM, WLS, MCL1, ECM1, BTF3P11, MKNK2, ASS1, DNAJB2, DHRS2, AHNAK, PNN, MT2A, MIR22HG, PPBP, SASH1, MFSD12, ATP6V1G1, ADGRE5,
STC2, TPM3, CST6, IFRD1, BST2, THBS2, JUN, MYO1C, TNNC2, MN1, AKAP12, CYP4B1, RIPK2, PERP, MFSD1, MMP3, IRS1, BCL3, TAF1D, PDCD4, EHD3, P3H2, STAT6, PDE4B, TNFSF10
